# pivmecillinam-3535

Organism: Homo sapiens
Source: Harmonizome dataset CMAP Signatures of Differentially Expressed Genes for Small Molecules
Set type: small molecule perturbation
Association: gene-small molecule associations by differential expression of gene following small molecule perturbation
Measurement: gene expression by microarray

Increased expression (99):
- ACTL8 (actin like 8)
- ALDOB (aldolase, fructose-bisphosphate B)
- AP1S1 (adaptor related protein complex 1 subunit sigma 1)
- APBB2 (amyloid beta precursor protein binding family B member 2)
- ARAP1 (ArfGAP with RhoGAP domain, ankyrin repeat and PH domain 1)
- ARHGEF2 (Rho/Rac guanine nucleotide exchange factor 2)
- ATF6B (activating transcription factor 6 beta)
- B9D1 (B9 domain containing 1)
- BRF1 (BRF1 general transcription factor IIIB subunit)
- CALML5 (calmodulin like 5)
- CC2D1A (coiled-coil and C2 domain containing 1A)
- CCDC85B (coiled-coil domain containing 85B)
- CD58 (CD58 molecule)
- CDK18 (cyclin dependent kinase 18)
- CHRNA3 (cholinergic receptor nicotinic alpha 3 subunit)
- CLDN6 (claudin 6)
- CRHR2 (corticotropin releasing hormone receptor 2)
- CTBP2 (C-terminal binding protein 2)
- DCAF11 (DDB1 and CUL4 associated factor 11)
- DDIT3 (DNA damage inducible transcript 3)
- DDR1-DT (DDR1 divergent transcript)
- DDX11 (DEAD/H-box helicase 11)
- DHRS2 (dehydrogenase/reductase 2)
- DIS3 (DIS3 exosome endoribonuclease and 3'-5' exoribonuclease)
- DOP1B (DOP1 leucine zipper like protein B)
- ENTPD4 (ectonucleoside triphosphate diphosphohydrolase 4)
- FOSL2 (FOS like 2, AP-1 transcription factor subunit)
- FZR1 (fizzy and cell division cycle 20 related 1)
- GFI1 (growth factor independent 1 transcriptional repressor)
- GLIPR1 (GLI pathogenesis related 1)
- GPATCH3 (G-patch domain containing 3)
- GPR143 (G protein-coupled receptor 143)
- HDAC11 (histone deacetylase 11)
- HDAC5 (histone deacetylase 5)
- HLA-G (major histocompatibility complex, class I, G)
- HNRNPH1 (heterogeneous nuclear ribonucleoprotein H1)
- ICA1 (islet cell autoantigen 1)
- ICOSLG (inducible T cell costimulator ligand)
- IGL (immunoglobulin lambda locus)
- KIF22 (kinesin family member 22)
- KRAS (KRas proto-oncogene, GTPase)
- KRT85 (keratin 85)
- LIG3 (DNA ligase 3)
- LMTK1 (lemur tail kinase 1)
- MARS1 (methionyl-tRNA synthetase 1)
- MFGE8 (milk fat globule EGF and factor V/VIII domain containing)
- MMP3 (matrix metallopeptidase 3)
- NEB (nebulin)
- NFATC3 (nuclear factor of activated T cells 3)
- NPAS2 (neuronal PAS domain protein 2)
- NXPE3 (neurexophilin and PC-esterase domain family member 3)
- OAS3 (2'-5'-oligoadenylate synthetase 3)
- OASL (2'-5'-oligoadenylate synthetase like)
- OSGIN1 (oxidative stress induced growth inhibitor 1)
- PCYT2 (phosphate cytidylyltransferase 2, ethanolamine)
- PDE3B (phosphodiesterase 3B)
- PER1 (period circadian regulator 1)
- PLCB1 (phospholipase C beta 1)
- PLLP (plasmolipin)
- PMS2P2 (PMS1 homolog 2, mismatch repair system component pseudogene 2)
- POMT2 (protein O-mannosyltransferase 2)
- PSEN1 (presenilin 1)
- PXN (paxillin)
- RAB30 (RAB30, member RAS oncogene family)
- RARA (retinoic acid receptor alpha)
- REPS1 (RALBP1 associated Eps domain containing 1)
- RGS12 (regulator of G protein signaling 12)
- RHOT2 (ras homolog family member T2)
- RIMS3 (regulating synaptic membrane exocytosis 3)
- RTEL1 (regulator of telomere elongation helicase 1)
- S100A11 (S100 calcium binding protein A11)
- S100A6 (S100 calcium binding protein A6)
- S100A8 (S100 calcium binding protein A8)
- SAFB2 (scaffold attachment factor B2)
- SHFL (shiftless antiviral inhibitor of ribosomal frameshifting)
- SIX1 (SIX homeobox 1)
- SLC16A5 (solute carrier family 16 member 5)
- SLC1A4 (solute carrier family 1 member 4)
- SLC35D1 (solute carrier family 35 member D1)
- SLC48A1 (solute carrier family 48 member 1)
- SLC67A1-AS (SLC67A1 antisense RNA)
- SLIT2 (slit guidance ligand 2)
- SMTN (smoothelin)
- SNX13 (sorting nexin 13)
- SOX15 (SRY-box transcription factor 15)
- ST3GAL4 (ST3 beta-galactoside alpha-2,3-sialyltransferase 4)
- STEAP4 (STEAP4 metalloreductase)
- STRA6 (signaling receptor and transporter of retinol STRA6)
- SYNJ1 (synaptojanin 1)
- TEP1 (telomerase associated protein 1)
- TMEFF1 (transmembrane protein with EGF like and two follistatin like domains 1)
- TMEM209 (transmembrane protein 209)
- TMEM212 (transmembrane protein 212)
- TMEM254 (transmembrane protein 254)
- TMEM8B (transmembrane protein 8B)
- TREX1 (three prime repair exonuclease 1)
- WWOX (WW domain containing oxidoreductase)
- YTHDC2 (YTH N6-methyladenosine RNA binding protein C2)
- ZER1 (zyg-11 related cell cycle regulator)

Decreased expression (95):
- NOD1 (nucleotide binding oligomerization domain containing 1)
- HSD17B14 (hydroxysteroid 17-beta dehydrogenase 14)
- NNAT (neuronatin)
- ADTRP (androgen dependent TFPI regulating protein)
- H2AC15 (H2A clustered histone 15)
- TUBA3D (tubulin alpha 3d)
- ELP6 (elongator acetyltransferase complex subunit 6)
- POM121 (POM121 transmembrane nucleoporin)
- PTK6 (protein tyrosine kinase 6)
- SLC44A1 (solute carrier family 44 member 1)
- ACAD10 (acyl-CoA dehydrogenase family member 10)
- ABHD17B (abhydrolase domain containing 17B, depalmitoylase)
- CDK3 (cyclin dependent kinase 3)
- FRMD1 (FERM domain containing 1)
- CTAGE9 (CTAGE family member 9)
- B3GALT4 (beta-1,3-galactosyltransferase 4)
- CORT (cortistatin)
- FLNC (filamin C)
- MEIS1 (Meis homeobox 1)
- VLDLR (very low density lipoprotein receptor)
- TRAIP (TRAF interacting protein)
- PODXL2 (podocalyxin like 2)
- ZCWPW1 (zinc finger CW-type and PWWP domain containing 1)
- TOM1 (target of myb1 membrane trafficking protein)
- SREK1IP1 (SREK1 interacting protein 1)
- RUSC2 (RUN and SH3 domain containing 2)
- ACTG2 (actin gamma 2, smooth muscle)
- GABRB2 (gamma-aminobutyric acid type A receptor subunit beta2)
- OCLM
- RNF170 (ring finger protein 170)
- GPR87 (G protein-coupled receptor 87)
- LINS1 (lines homolog 1)
- XAB2 (XPA binding protein 2)
- GPR157 (G protein-coupled receptor 157)
- NUDT13 (nudix hydrolase 13)
- SULT4A1 (sulfotransferase family 4A member 1)
- CCNO (cyclin O)
- MAGEA6 (MAGE family member A6)
- CENPO (centromere protein O)
- ITGA3 (integrin subunit alpha 3)
- GLRA1 (glycine receptor alpha 1)
- IRF1 (interferon regulatory factor 1)
- SLC38A12 (solute carrier family 38 member 12)
- EFNA3 (ephrin A3)
- KDM8 (lysine demethylase 8 (putative))
- LIME1 (Lck interacting transmembrane adaptor 1)
- HERC6 (HECT and RLD domain containing E3 ubiquitin protein ligase family member 6)
- ZNF750 (zinc finger protein 750)
- VPS33A (VPS33A core subunit of CORVET and HOPS complexes)
- ZNF34 (zinc finger protein 34)
- EN2 (engrailed homeobox 2)
- INPP5J (inositol polyphosphate-5-phosphatase J)
- PGPEP1 (pyroglutamyl-peptidase I)
- ZNF747 (zinc finger protein 747)
- PCDHB13 (protocadherin beta 13)
- INPP1 (inositol polyphosphate-1-phosphatase)
- ZNF250 (zinc finger protein 250)
- PRR14L (proline rich 14 like)
- PPP2R3B (protein phosphatase 2 regulatory subunit B''beta)
- SEMA6D (semaphorin 6D)
- SLC5A5 (solute carrier family 5 member 5)
- ABCC4 (ATP binding cassette subfamily C member 4 (PEL blood group))
- TET3 (tet methylcytosine dioxygenase 3)
- TENT5C (terminal nucleotidyltransferase 5C)
- ERMAP (erythroblast membrane associated protein (Scianna blood group))
- ATP6V0A4 (ATPase H+ transporting V0 subunit a4)
- TSPAN5 (tetraspanin 5)
- TGFB3 (transforming growth factor beta 3)
- ETAA1 (ETAA1 activator of ATR kinase)
- ABL2 (ABL proto-oncogene 2, non-receptor tyrosine kinase)
- TCP10L3 (t-complex 10 like 3 (pseudogene))
- GNG13 (G protein subunit gamma 13)
- APOBEC2 (apolipoprotein B mRNA editing enzyme catalytic subunit 2)
- JMJD4 (jumonji domain containing 4)
- RPGRIP1L (RPGRIP1 like)
- ACSBG2 (acyl-CoA synthetase bubblegum family member 2)
- FLRT3 (fibronectin leucine rich transmembrane protein 3)
- FABP6 (fatty acid binding protein 6)
- CNGB3 (cyclic nucleotide gated channel subunit beta 3)
- HDAC4 (histone deacetylase 4)
- RNF126P1 (ring finger protein 126 pseudogene 1)
- ONECUT2 (one cut homeobox 2)
- TNFSF9 (TNF superfamily member 9)
- TSGA10 (testis specific 10)
- ACSL4 (acyl-CoA synthetase long chain family member 4)
- LRRC20 (leucine rich repeat containing 20)
- TGFB1I1 (transforming growth factor beta 1 induced transcript 1)
- ANXA2P3 (annexin A2 pseudogene 3)
- NES (nestin)
- CACNG1 (calcium voltage-gated channel auxiliary subunit gamma 1)
- LARP6 (La ribonucleoprotein 6, translational regulator)
- SPTLC3 (serine palmitoyltransferase long chain base subunit 3)
- F2R (coagulation factor II thrombin receptor)
- REM1 (RRAD and GEM like GTPase 1)
- PARP16 (poly(ADP-ribose) polymerase family member 16)
